# BRD-K62358627

Organism: Homo sapiens
Source: Harmonizome dataset LINCS L1000 CMAP Chemical Perturbation Consensus Signatures
Set type: small molecule perturbation
Association: gene-small molecule associations by differential expression of gene following small molecule perturbation
Measurement: gene expression by L1000 assay

Increased expression (111):
SCD, INSIG1, NSDHL, GLB1, CYP51A1, DHCR7, HSD17B7, FDPS, MSMO1, FDFT1, XPOT, SSPN, RAPSN, MVD, HMGCS1, LMAN1L, ERG28, FADS1, POMGNT1, SC5D, AOC4P, SQLE, LSS, KCNA4, ALDOC,
AGR2, HYAL4, LDLR, SLC12A2, ETS1, UBQLN4, CTNNB1, EPCAM, NUCB2, SYNM, RCAN3, ELOVL6, SREBF2, UNC5B, CNPY4, PLEK2, AARS1, MST1R, CASP10, UBFD1, SPINT2, DIXDC1, SSR4, HOXB13, TFF1,
FAM3A, FKBP9, POGLUT1, CD47, DHCR24, TIMM44, FLCN, ATP1A2, CNOT6, MYO1D, PRKD1, PDIA6, MFAP5, TMCC1, HSPG2, FTO, ACAT2, ATP2C2, GP1BB, JAG2, NUPR1, LARS1, MTMR11, ST7, TMEM187,
OLFM4, ROM1, PAIP1, MVK, TRIM16, STEAP1, TGM4, SLC2A6, CALR, MAP4, TBX6, CLCC1, GDNF, WFDC1, TACC1, OR52A1, PHGDH, MIA3, GRHL2, SULF1, OSBPL10, STK38L, SCNN1A, CCSER2, HNRNPH1,
AMD1, NOX1, IDI1, COL9A2, PDCL, HOOK2, SPAM1, MTHFD2, OPRK1, SLC44A1, GAS6

Decreased expression (100):
RPL31, RPS24, KIF14, NACA, RPL22, RPL32, RPL19, RPL37A, RPL17, TXNDC9, SLC38A4, RPL4, RPL7A, RPS10, ASPM, RPS18, PSMD1, BMP15, RPS15, EEF1A1, RPLP1, ATP1B1, RPS29, SHROOM2, F13B,
CCDC198, RPL11, RPS3A, DGCR11, RPL34, CCT4, TDRKH, GRIK3, ONECUT1, RPS13, SPEN, RPL27A, WDR91, TRHDE, OTC, SLC3A1, DONSON, TNFSF13B, BRD3OS, MCM10, NR1H4, RPL37, AFM, SUPT16H, USP16,
FOXG1, BSN, JPH3, CDC7, RPS27, SERPINF2, RPL30, RPL27, GDI2, SLC2A2, TTC31, RPL39, SHMT1, SEPHS1, NOS1AP, CAMSAP1, OSBPL11, UTP11, CAMK2G, CFL1, BUB1, CMAHP, MIS18A, UBE2Q1, PMPCA,
PSMB7, G6PC1, RPL9, RPL38, TUBB3, IFNAR1, ACVR1B, SERPINB4, NCAPG, TFPI, NCAPH, ATP5F1A, SYNGR3, RPL36AL, POLR3K, ARHGEF38, CENPF, CPA1, STARD7, ING2, PRODH, RAB5IF, PLA2G1B, MYH4, TEX30
